Organism: Homo sapiens
Source: Harmonizome dataset LINCS L1000 CMAP CRISPR Knockout Consensus Signatures
Set type: gene perturbation
Association: gene-gene associations by differential expression of gene A following perturbation of gene B
Measurement: gene expression by L1000 assay

Increased expression (250):
XIC, SIRT3, ALB, CFB, PEG10, NIBAN1, DYNLL1, POLR2D, NNMT, TIMP1, NFKBIE, TM4SF1, WASHC4, A2M, ASPN, AZGP1, SOX9, FGB, FGG, GNAS, MGP, FGA, AHSG, FN1, APOA2,
DNAJA3, NPY1R, AKR1C2, PHLDA1, APOB, NES, ZNF91, SYNM, GAS1, LEPROT, IGFBP1, SGCE, F3, ABAT, SMC1A, THBS4, APOH, RBPMS, LCP1, LIMCH1, ZBTB16, IKBKE, BST2, PLIN1, TNS1,
DDR2, CXCL14, FGL1, NR2F2, CD74, LY6E, TMX4, HLA-DRB1, ITIH2, CD81, ID1, IFITM2, PROM1, AFP, TAGLN, FABP4, GPX3, SAA4, HSPA1A, CFI, AMBP, TTR, TGFBI, AKR1C1, SMARCC2,
DHCR24, TSPAN4, GNA11, AGT, SPINK1, COL9A3, MOK, STC2, PDGFRL, CD151, HOXC6, NOSIP, PCDH17, UGT2B28, H1-0, SLC43A3, PDPK1, ZFP36L1, IGSF3, C3, HLA-DPA1, IARS2, LYPD1, MIA, STUB1,
RHBDF1, SORBS1, TNS2, PLK2, NEAT1, EML3, SRPX, SC5D, CDH2, FGFR1, EIF5A, SMARCA1, LGALS3BP, KRT18, MFGE8, ADIPOQ, ORM1, ZFHX4, CRP, ST6GAL1, CDO1, CAVIN3, GAREM1, TGM2, EIF3B,
STEAP3, MTARC1, PCOLCE, GALNT2, CYB5R2, PMEPA1, SORBS2, NDE1, SERPING1, PLAAT3, FST, RUFY3, CILP, SERPINA7, MAOB, TIMM17B, FASN, NHS, CP, CAMKK2, SASH1, RETREG2, CTDSPL, TMT1A, ANKRD11,
POLR2L, BRD4, TIMP3, NPY, RAP2A, ZNF512B, ISLR, CHD9, ARHGDIB, ECHDC3, RIC8A, IGFBP2, CHP1, LRRC17, KRT17, ZCCHC24, SRD5A1, SOX11, DPYSL3, CSRP1, GGH, G0S2, WDR13, LHFPL6, PTN,
TMEM204, MGRN1, PXDC1, CSGALNACT1, BRD2, THBS2, CD320, PDIA3, ZBTB18, IFITM3, NGFR, SPRY2, DCHS1, C1S, NPIPA1, PDZD2, JUP, POSTN, GUSB, AKAP1, TBC1D16, AP2A2, FIS1, USP22, CPS1,
UBA1, VTCN1, ADH1B, ELOVL2, IFITM1, ITIH3, MRPL23, SERPINA3, RARRES2, ENG, PDLIM4, LUM, EIF5B, OAS1, ADIRF, SOWAHC, SPRY1, SLC25A15, SPRY4, WDTC1, NFIC, ACSL3, TXNDC9, PKD1P1, CCL21,
ASGR2, NAPA, BHMT2, TBL1X, GABRE, TFR2, L1CAM, COL3A1, TGFB1I1, TULP3, LRRFIP1, BCHE, SLIT2, FUS, PDGFC, BCL7B, MAZ, PDGFRA, GUCY1A1, SLC75A1, FXYD5, USP13, LGALS3, MBL2, SERPINC1

Decreased expression (250):
RPS4Y1 S100A8 EIF1AY AOC1 KDM5D GJA1 S100A9 EMX2 ADI1 CA2 DDX3Y GALNT12 CSTA RELB PIP5K1B CAMK2N1 TFF1 EPCAM SLC39A8 MAL RNASE2 MEF2C SNAP25 CALB1 ACKR3
PAK1 USP9Y CASP10 MAP7 ENPP2 FXYD3 SCGB2A1 CXCL3 SI CLDND1 AGR2 PTGS2 ENO2 ERAP2 FRS2 SPINT2 NDNF FCGBP GNA13 IVNS1ABP ANOS1 RHOA MMP12 CXCL8 RAB25
CLCA1 PTBP3 GUCY2C BEX1 TMPRSS4 MYRF KLF4 GALC DST CHGB ADAM28 SLC15A2 NDRG1 EAF2 MUC2 SH3YL1 AQP4 MME TSPAN1 SLC26A3 PDK1 UGT2B17 S100A7 FAM107A PSAP
MMP10 CXCL5 ARHGEF3 ITM2C TPM4 RGS10 SET SPON1 TCF21 MUC5B CLCA4 HOXB7 S100P TKTL1 LAMP3 ASRGL1 KRT20 YWHAH F2RL1 HSPA2 MUC4 TNNT1 CNOT4 ABCG2 PRAME
LEFTY1 MS4A12 MEN1 CDC42SE1 MNDA FTH1 TNFAIP2 FLI1 SLC2A5 EHF ANGPT2 DHRS9 PTGER4 PLAU PDE4B DRC9 ELANE SIDT1 EVI2A ZFP36L2 KCNJ15 GAB2 ALCAM NEBL DIRAS2
SLC6A8 JAK2 EZR APLP1 PRL BMP6 TFF3 EDN3 EIF5 TBC1D31 CD1E MYT1L ZG16 PREPL CNOT8 ATXN1 DCUN1D4 RGCC ZNF451 KRT6A ESRP1 ACE2 EDEM1 CYP27B1 SAMM50
P2RX4 PITPNC1 CHMP2B SAT1 MCTP1 TPK1 SLC14A1 DDHD2 ATP2C2 CMAHP UCP2 CCK ME2 HIVEP2 FERMT1 ATG5 GRB7 ANO10 CALML4 LGALS13 SQOR CLDN8 ZNF204P PTPRN2 HSD11B2
CX3CR1 GSDMB PELI2 FEZ1 SATB2 GNA14 UVRAG AKR7A2 TPH1 UQCRC2 FAR2 B3GNT2 MATR3 ATP8B4 TDP2 SOX17 FOSL2 LGALS4 CFD TANK ZNF165 EAPP PTHLH RRM2 IL18R1
GFI1 TWSG1 PADI2 MKNK1 RNASET2 HS3ST1 LRRC19 MELK HS2ST1 ITPR1 MEG3 PRPF4 ALOX5AP HCK ABHD17B BMP7 DLD YEATS4 KCNN2 JOSD1 KBTBD11 KRT13 CLCN3 NMD3 PAGE4
LZTFL1 CASP1 TAF9B CA4 SCP2 CXCL1 FZD5 SEL1L3 PTPN2 CORO1C PRKCH RCAN1 CTSS HOXB6 GCNT3 HEPH PSIP1 ARF6 TMEM14A HIVEP1 CDC42EP3 SRC BASP1 HPCAL1 IL33R

Gene set: VCAM1
vascular cell adhesion molecule 1. This gene is a member of the Ig superfamily and encodes a cell surface sialoglycoprotein expressed by cytokine-activated endothelium. This type I membrane protein mediates leukocyte-endothelial cell adhesion and signal transduction, and may play a role in the development of artherosclerosis and rheumatoid arthritis. Three alternatively spliced transcripts encoding different isoforms have been described for this gene. [provided by RefSeq, Dec 2010] (NCBI Entrez Gene Database, 7412)
Link: https://ncbi.nlm.nih.gov/gene/7412
